R6/1 Vs WT Striatum Up-Regulated Genes PMID28743452
Homo sapiens, Enrichr library HDSigDB Human 2021

Study: PMID:28743452
Set type: gene signatures collected for Huntington's disease research
Resource: https://www.hdinhd.org/

Genes (33):
WDR31, FAIM2, SLC25A29, TPX2, RGS19, PSME1, AHI1, NPR2, PCDH20, RDH12, L3MBTL3, CAPSL, SRPRB, RBM11, ECE2, VWA5A, TRMT2B, SFMBT2, NFYA, CNTRL, POLR2A, HYAL2, PLPP2, CALCR, NELFB,
TMC3, DLEU7, EPB41L4B, SEMA4G, SPINT2, SAT2, GUF1, WDR6
